Organism: Mus musculus
Source: Enrichr library Microbe Perturbations from GEO
Set type: genes differentially expressed after infection
Resource: http://www.ncbi.nlm.nih.gov/geo/

Up-regulated or higher (297):
Hsd3b6, Clec4g, Ndufa2, Ms4a15, Ist1, Meis2, Sf3b1, Mzb1, Nxnl1, Fez1, Cd69, Mrgprg, Mknk2, Rnaset2b, AY512915, Smim7, Pask, Pip4p2, Cd160, Rbpj, Stx2, Gmfg, Spryd4, Irf7, AU045094,
Kdm4c, Gbp2b, Nmral1, Plaur, Cyp4f39, Fabp1, Elf2, B230219N05Rik, Ap1ar, Hopx, Clta, Adgrl1, H2AFB1, Kcnj8, Mir99ahg, Gltp, Tmem234, Dlk2, Rdh16, Golga7, Slc35g3, Hacd3, Trmt112, Plekha6, Tuba1b,
Tmprss5, Phactr2, Renbp, Cyp26a1, Dcpp1, Inpp5b, Terb1, Xk, Prl8a2, Kitl, 6430501K19Rik, Ier2, Slc18a3, Rest, Slc25a44, Pxdc1, C9orf72, Hmgb3, Arrdc2, Stambp, Them7, Trdv2-2, Daglb, Khdrbs3, Gigyf1,
Nags, Zfp418, Tube1, AA511254, Set, Cul4a, Elof1, Krtap19-9b, Mgst1, Dysf, Cdkn1b, Antxr2, Ubr5, Timd2, 2610028L16Rik, Prl3d1, Laptm4a, Kis2, Cntfr, Strn4, Pcca, B930068K11Rik, Spint1, Gabpa, Cldn11,
Th, Apoa4, Hvcn1, Psmc3ip, Smpdl3b, Acacb, D9Ertd596e, Marchf3, Gm2381, A830010M09Rik, Fance, Insyn2b, Cpped1, Tmem160, Gm10700, Plaa, Mtfp1, Nosip, Vgll4, Cct6b, Gabarap, Zim1, Cdkn1c, Btnl10, Pgbd5,
Nsun2, Cnksr2, Mettl3, Polr1h, Stx4a, Cd72, Rps6ka6, 5330425B07Rik, GM19803, Ap4b1, Msl3l2, AU015791, Gm2044, Srrt, Nadk, Ccrl2, Zfp719, Dhx40, H4c1, Htr3b, Acan, Rpl31-ps17, Tsen15, Lsm14b, Cdc42se1,
Apba3, Prelp, Elovl7, BC018473, Creg1, Bax, Ces2g, Mrc2, Dcun1d2, Dok7, Fkbp3, Kcnb1, Kcnj10, 1700061N14Rik, Irf5, Pam16, Parp2, Lamtor5, Eif2b5, Spin1, Wnt8b, Synrg, Fgg, Fpgt, Plin3,
Cox5a, Prdx1, Tc2n, Dcaf12l1, Lztr1, Tmem183a, Gm10062, Hao2, Speer8-ps1, Adm, Ankef1, 4733401D01Rik, Pln, 4930507A01Rik, Fkbp4, Serpinf2, Nek7, B4galt7, Zfp983, Atosb, Adam33, Col11a2, Iqschfp, Zc3h11a, Slfn8,
Rpl22l1, Slc37a1, Farsa, Eif3h, Atp9a, Gemin5, 9230104K21Rik, Pex2, Map1a, Podxl, Ccnd1, Abhd3, Ftcd, Prpf38b, Spock1, Psmc1, 4933415A04Rik, Akr1c19, BC094435, Sdf2, Perp, Chia1, Eef1a2, Dimt1, Fau,
Gm10392, Dvl1, Rhcg, Sppl2a, Rfx7, Phf8, Adat2, Myl2, D2Wsu107e, C2cd5, D2Ertd112e, AA986695, 3110056J03Rik, Sult1b1, Slc48a1, A430105D02Rik, Ctns, Sil1, Snord47, Chrnb2, Alkbh3, Fos, Armc10, Sptb, Gpr101,
Hoxa2, Ssx2ip, 4930444F02Rik, Esrp1, Cbx4, LOC100504965, Anxa6, Scrn2, Sh3bgrl3, Thrsp, Gm4274, 4930564B12Rik, C130050O18Rik, Dnai2, Dcbld1, GM3601, Xylb, Tcf23, Sgce, Rps20, Tbx6, Ldoc1, H2-T13, Arhgef12, Rhbdl2,
Bex2, Tifa, Kif1c, Flot2, Ahcy, Papln, Slc16a11, Wwc2, Rbm24, Nifk, St8sia2, Fabp6, Lsm1, Cldn7, Ormdl1, Slc26a2, L3mbtl3, Nemf, Galr2, Gm10421, Tagap1, Slco1c1

Down-regulated or lower (303):
1700001G17Rik, 1700008J07Rik, 1700120B22Rik, 1810009N02Rik, 2810404M03Rik, 2900017F05Rik, 2900046D03Rik, 2900073C17Rik, Abhd18, 4930428O21Rik, Rlig1, 4930456G14Rik, 4930480K02Rik, 4930540E01Rik, 5530601H04Rik, 5730410E19RIK, Fzd10os, 8030456M14Rik, S100a7l2, 9230110I02Rik, 9230112J17Rik, A130006I12Rik, A130009I22Rik, A230083N12Rik, A430005L14Rik,
A730056A06Rik, AA589418, Abi1, Ace, Actl6a, Adamts19, Ahi1, Alpl, Ammecr1, Amy2a4, Anapc2, Apbb1, Arfgef1, Arhgap36, Arhgef25, Arhgef40, Arl6ip1, Arl8b, Arnt2, Arpc1b, Arrdc3, Asf1b, Asxl3, Atp1b3, Atp6v0e,
AW061096, AW556556, B9d1, BC002059, BC065403, Bcl9, Bmp2, Bok, Brd2, Brms1l, Mir9-2hg, C2, C3, C79240, Camk1, Camta2, Cap2, Caskin2, Ccdc32, Ccdc73, Ccdc97, Cct8, Cdc20b, Cdh11, Cdk3,
Cenpc1, Cenpn, Ces4a, Chn1, Chrm4, Ciao2a, Cic, Clnkos, Clp1, Coa8, Cog4, Ctnnb1, Cyb5r4, Cyba, Cyp4a14, Cyp4b1, D630004N19Rik, D930002L09Rik, Dazap2, Dcdc2a, Ddit4l, Ddx20, Ddx41, Ddx55, Dlc1,
Dnajb12, Dnajc4, Dntt, Dr1, Dusp26, E130107B13Rik, E230016M11Rik, Edem1, Ednrb, Exoc3l2, Fam50b, Fkbp8, Foxf1, Fundc1, Fzd7, Gabarapl2, Gar1, Gbf1, Ghitm, Gipc2, Rpl37rt, Gm15958, Gm17494, GM19558, Eif1ad6,
Gm5547, Gm9706, Gm9861, Gng3, Gpn3, Gpr155, Gpr34, Gpsm1, Gstt2, Gtpbp3, H2-Ea, H3c3, Hamp, Hdac5, Hmces, Hnmt, Hnrnpul2, Ifi27, Itga2b, Kcnk12, Kdelr2, Klb, Klf10, Klrb1c, Krtap5-3,
Ktn1, Lce1m, Llgl1, Lmo7, Lrrc66, Lsm12, Lsm7, Lzts3, Mageh1, Mal, Manea, Map2k1, Mc3r, Med31, Mep1a, Mesp2, Mid1ip1, Mid2, Mlst8, Morc1, Mpo, Mpzl2, Mrpl57, Mrps18b, Msh6,
Mutyh, Myrip, Nabp2, Nagk, Nap1l2, Nap1l3, Nat8f2, Ncln, Ndufa9, Nol3, Nop53, Npdc1, Nr4a1, Osbpl11, Pan2, Panx1, Paqr4, Pard6g, Pdcd1, Pfn2, Pgls, Phf1, Pigc, Pigyl, Pik3r2,
Pja1, Pkia, Pla2g4c, Plekhm3, Pnrc2, Polr2a, Popdc2, Popdc3, Ppfibp1, Pram1, Prc1, Prkn, Prph, Prr9, Psmb5, Ptbp2, Rab1b, Rasa3, Rasl11b, Rbbp7, Rdh10, Rfc3, Rfx1, Rhbdd2, Rhog,
Rhox5, Ric8a, Rmdn3, Rnase2b, Rnf215, Rnf220, Rnpc3, Rpl23a, Rpl35a, Rrp1, Sack1f, Samd9l, Samt3, Sap30l, Scx, Sdf4, Sec61g, Sell, Serpinb1a, Shisa2, Shisa7, Shq1, Slc22a8, Slc2a4, Slc39a5,
Slc9a1, Smpd2, Smpdl3a, Snn, Snx3, Soat2, Sptlc1, Srgn, Srp54a, Srp72, Srst, St6gal1, Stk10, Stk31, Sugct, Syne2, Synpr, Syt11, Syt5, Syt9, Tal2, Thsd7b, Tlnrd1, Tmem129, Tmem181a,
Tmem236, Tmem41a, Tnfsf10, Tob2, Tpst2, Trappc3, Tsen54, Fam98a, Ttyh3, Ube2g1, Ube2w, Ubl3, Unc13b, Uox, Usp14, Usp21, Usp29, Utp15, Utp3, Uvssa, Vmn1r49, Vps33b, Vstm5, Wdr53, Wfikkn2,
Zbtb40, Zdhhc22, Zfp410

Set: Brucella suis (strain 1330)_mouse_macrophage cells_GDS4432_microbe:158
Study: GDS4432
